Organism: Homo sapiens
Source: Enrichr library LINCS L1000 Chem Pert
Set type: genes differentially expressed after treatment with a drug or compound
Resource: https://clue.io/

Up-regulated or higher (29):
- FBXL6 (F-box and leucine rich repeat protein 6)
- ADH5 (alcohol dehydrogenase 5 (class III), chi polypeptide)
- MVB12B (multivesicular body subunit 12B)
- ELAVL1 (ELAV like RNA binding protein 1)
- RRP8 (ribosomal RNA processing 8)
- ATN1 (atrophin 1)
- BTF3P11 (basic transcription factor 3 pseudogene 11)
- RBM15B (RNA binding motif protein 15B)
- NPM1 (nucleophosmin 1)
- SH3BP5 (SH3 domain binding protein 5)
- C5 (complement C5)
- CLCNKB (chloride voltage-gated channel Kb)
- CTF1 (cardiotrophin 1)
- HERC6 (HECT and RLD domain containing E3 ubiquitin protein ligase family member 6)
- ABCC8 (ATP binding cassette subfamily C member 8)
- APOE (apolipoprotein E)
- AOX1 (aldehyde oxidase 1)
- ZNF10 (zinc finger protein 10)
- SMC1A (structural maintenance of chromosomes 1A)
- UBQLN2 (ubiquilin 2)
- ERG (ETS transcription factor ERG)
- AP2S1 (adaptor related protein complex 2 subunit sigma 1)
- NRG1 (neuregulin 1)
- PARD3 (par-3 family cell polarity regulator)
- IMPG1 (interphotoreceptor matrix proteoglycan 1)
- CD44 (CD44 molecule (IN blood group))
- ARID1A (AT-rich interaction domain 1A)
- UBE2C (ubiquitin conjugating enzyme E2 C)
- DPYSL4 (dihydropyrimidinase like 4)

Down-regulated or lower (32):
- ADARB1 (adenosine deaminase RNA specific B1)
- ADSS2 (adenylosuccinate synthase 2)
- AICDA (activation induced cytidine deaminase)
- AKT1 (AKT serine/threonine kinase 1)
- ANAPC5 (anaphase promoting complex subunit 5)
- APPBP2 (amyloid beta precursor protein binding protein 2)
- ATP5MJ (ATP synthase membrane subunit j)
- C2CD2 (C2 calcium dependent domain containing 2)
- C2CD2L (C2CD2 like)
- CACNA1A (calcium voltage-gated channel subunit alpha1 A)
- CDKN2D (cyclin dependent kinase inhibitor 2D)
- CUL9 (cullin 9)
- ELP3 (elongator acetyltransferase complex subunit 3)
- ETAA1 (ETAA1 activator of ATR kinase)
- FAM162A (family with sequence similarity 162 member A)
- IGHM (immunoglobulin heavy constant mu)
- KIFBP (kinesin family binding protein)
- LSR (lipolysis stimulated lipoprotein receptor)
- MFNG (MFNG O-fucosylpeptide 3-beta-N-acetylglucosaminyltransferase)
- MSH6 (mutS homolog 6)
- NAXD (NAD(P)HX dehydratase)
- NRIP1 (nuclear receptor interacting protein 1)
- NTRK2 (neurotrophic receptor tyrosine kinase 2)
- PHKA1 (phosphorylase kinase regulatory subunit alpha 1)
- PIP4K2B (phosphatidylinositol-5-phosphate 4-kinase type 2 beta)
- POP4 (POP4 ribonuclease P/MRP subunit)
- PPID (peptidylprolyl isomerase D)
- STAMBP (STAM binding protein)
- STAT5B (signal transducer and activator of transcription 5B)
- TJP1 (tight junction protein 1)
- TSEN2 (tRNA splicing endonuclease subunit 2)
- TWF2 (twinfilin actin binding protein 2)

Gene list: CPC016 NPC 24H-sb 218078-10.0
